# RS-I-002-6

Organism: Homo sapiens
Source: Harmonizome dataset LINCS L1000 CMAP Chemical Perturbation Consensus Signatures
Set type: small molecule perturbation
Association: gene-small molecule associations by differential expression of gene following small molecule perturbation
Measurement: gene expression by L1000 assay

Increased expression (4):
HMOX1 HSPA1A TXNRD1 CBR3
